LJP005 HA1E 24H-PF-431396-10
Homo sapiens, Enrichr library LINCS L1000 Chem Pert

Set type: genes differentially expressed after treatment with a drug or compound
Resource: https://clue.io/

Up-regulated or higher (193):
A2M, ABCA1, ACKR3, ADAMTS1, ADH1B, ADIRF, ALDH5A1, ANGPTL2, AP3S1, AQP1, ASAH1, ASPN, ATP2C1, ATP6AP1, AZU1, BTG2, C1QA, C1QB, C2, CA11, CAMK2N1, CAMP, CAP2, CAST, CCL4,
CCL5, CD2, CD4, CD84, CD8A, CD9, CDH11, CERS6, CFD, CFI, CHI3L1, CLEC11A, CLIC2, CLU, COL1A2, COL21A1, COL3A1, COL6A1, COL6A3, COLEC12, COXFA4L2, CP, CRTAP, CST7, CSTA,
CTSK, CTTN, CXCL9, CXCR4, CYP2J2, ECHDC2, ECM1, EGR1, ELANE, EMP1, ENPP2, EPAS1, EPHA4, EPHX1, ERBB4, ESR1, F13A1, F3, FAH, FAM107A, FBLN1, FBP1, FCER1G, FGFR2, FKBP9,
FMO2, GAP43, GLUL, GM2A, GNLY, GPM6A, GPNMB, GPR37, GSN, GULP1, GZMA, GZMB, GZMK, H1-2, HES1, HMGN5, HSD11B1, HSP90B1, IDO1, IDS, IFITM1, IL7R, JAG1, KCNJ2, KYNU,
LAMP2, LAMP3, LDB2, LDOC1, LGALS3, LTBP1, MAGEA3, MAN2B1, MEIS1, MMP12, MMP19, MMP9, MPDZ, MXI1, MXRA7, NDRG1, NEBL, NGRN, NR2F1, NR4A2, NTS, NUCB1, OLFM1, OSBPL1A, OXCT1,
PCDH17, PCDH9, PCYOX1, PDE2A, PDGFRA, PDIA5, PJA2, PLBD1, PLVAP, PLXNA1, PPT1, PRF1, PRKACB, PRKAR2B, PRSS21, PTGER3, PTN, PTPRC, RASGRP1, RCAN2, REEP5, RETREG1, RGS1, RGS16, RGS5,
SCG2, SCP2, SDS, SELENBP1, SELENOP, SERPINF1, SERPING1, SH3BGRL, SHANK2, SHTN1, SKP1, SLC1A3, SLC39A6, SLC39A8, SLC6A8, SPARCL1, SRD5A1, SSR3, STC1, STOM, SULF1, SYT1, THY1, TIMP3, TMEM45A,
TMEM47, TMEM50B, TPP1, TRBC1, TTC3, TUSC3, TWIST1, TXNIP, TYROBP, VAMP2, VAV3, VDAC1, VEGFA, VEGFB, VSNL1, WBP2, XCL1, ZNF331

Down-regulated or lower (99):
ABL1, ADGRG2, AKR1B10, ALDH1A1, ASCC3, ASF1A, ATG3, ATP1B1, AURKA, BNIP3, CALM1, CCNA2, CD24, CDK1, CENPA, CHEK2, CLTA, COA3, CSE1L, CSTF1, CYP1B1, DKK1, DNAJC9, DPP4, EAPP,
EIF2S2, FBL, FHL2, FZD7, GABRP, GCNT3, GLOD4, GNAS, GPX2, GRSF1, H2AX, HDAC2, HMGCS1, HNRNPD, HNRNPDL, HOXA10, HOXA5, HOXC6, HSPA1A, HSPA8, IDI1, IGFBP4, KPNB1, KRT14, KRT15,
KRT7, LSM6, MALL, MARCKS, MBD2, MELK, MET, MMP7, NAA38, NOP56, PARP2, PCNA, PEG10, PLK1, PRKCA, PSMG1, PUF60, RAB22A, RAE1, RBPMS, RNPS1, RPL36AL, RPS6KA3, RRAS2, RRS1,
SCAND1, SEPTIN11, SFN, SKIC8, SLC16A3, SMAD1, SPINK1, SPTBN1, SRC, SYNCRIP, TBC1D4, TIMM9, TNFRSF10B, TNFRSF11B, TOP2A, TPM1, TRAPPC3, TRAPPC4, TUBB4B, TXNRD1, UBE2C, UBE2I, UTP3, VCAN
